CLIP3
Homo sapiens, Harmonizome dataset CM4AI KOLF21J CRISPRi Gene Perturbation Atlas

CAP-GLY domain containing linker protein 3. This gene encodes a member of the cytoplasmic linker protein 170 family. Members of this protein family contain a cytoskeleton-associated protein glycine-rich domain and mediate the interaction of microtubules with cellular organelles. The encoded protein plays a role in T cell apoptosis by facilitating the association of tubulin and the lipid raft ganglioside GD3. The encoded protein also functions as a scaffold protein mediating membrane localization of phosphorylated protein kinase B. Alternatively spliced transcript variants have been observed for this gene. [provided by RefSeq, Dec 2010] (NCBI Entrez Gene Database, 25999)

Set type: gene perturbation
Association: gene-gene perturbation associations by differential expression of gene A following perturbation of gene B
Measurement: gene expression by RNA-seq

Increased expression (246):
RIPPLY2 ADAM7 GBA3 TRPV6 ATP10B OTOP2 VSX2 PSORS1C1 MESP1 UCP1 GDNF CER1 FBXO40 SLC31A2 GJA3 HES2 LOC124903233 LMX1B HIC1 DIPK2B CD36 VSIR VMO1 TMEM236 YES1
LRRD1 NKAPL GJB3 TBX15 PCDHGB3 ZNF503 TCF7L1 PCDHB1 FGF21 MGAM2 GNLY CHRND PCDHB6 KCNJ8 C19orf67 NPIPA8 CASP4 MMP20 IL2RB CYP26A1 OIT3 ITIH6 CLCF1 SCIN TMEM121
C9orf152 KCNJ4 PAX8 SLC30A2 PNLDC1 PBOV1 SLC23A3 CA6 FAM221B USP50 GPT SPMIP7 TRPC7 SMLR1 TBC1D3B SLC2A5 OR1C1 CYP4F8 RDH8 GCSAM IMPG1 GPR35 GPX5 SPATA31F1 CIMIP7
EXOC1L INSYN1 H4C14 ARMH2 CCDC9B ZAR1 YIPF7 UGT2A1 SOAT2 ABCB11 CAPN14 FOXD1 RAET1E HBA2 GPR4 SBK3 TMPRSS11F FOLR1 CFAP74 PCDHA6 MTNR1B GPR132 VCX3A KLRF1 TLR7
ULBP1 GLYCTK KCNG2 IL31RA LGALS7B SELPLG PMP2 CXCR6 KLHL41 PRM2 HUS1B APBB1IP VWA3A ISLR TTC16 TEX11 AQP7 DQX1 HCRT HP TTBK1 A3GALT2 CCL25 RSAD2 GRINA
EDN1 DNAH12 DYDC1 CFAP47 CHRNA6 EFCAB12 POU4F1 RIPK3 SERPINB8 CPN2 PPP1R27 HSFX2 ZNF831 BHLHA15 LY6G6D RBBP8NL CYP2D6 CALR3 NLRP14 HTR1B LY6G6C SDS NT5C1B TMEM185B SEL1L2
CCNI2 LRRC24 POU3F2 SPDYE2B TMPRSS15 ZPLD1 KCNJ15 CACNG3 TMIGD3 MMEL1 EPX TRAF3IP3 FGF17 FITM1 LRRC31 RBP4 NPR3 EPO DMBT1 CCDC166 CHAT NTSR2 RERGL LY6G5C GARIN2
RND1 XKRX BUD23 CALCR CARMIL1 TMEM237 OGA ANKRD34B RPL15 TAF5 PAK1IP1 QRICH1 SLC25A37 KLK8 UBE2B SYT3 HTR1E DNAAF8 TNNI1 UTF1 SLITRK3 NR4A3 TEKTIP1 TGFBRAP1 C14orf93
BCAS1 RIBC1 NANOS3 KRTAP13-4 RNF2 IGSF22 SYNPO2L GLIS1 ABR ZNF385B SH3BGRL3 COPA CAMK1 FAM47E ARHGAP33 UBXN4 LIN7B SMG9 NSUN3 FGFR4 ZNF200 RFTN2 SMN1 SLC26A2 DHX40
MVK ATRN HDAC6 SLC4A3 TAPBP CACNG8 KDM4D TMEM184C ARL5A NPB PLIN3 NHERF2 ATXN7L2 RUNDC3B TRPV3 LOC105378220 PYGO1 POLL RPL39L PRELID2 CSRNP3

Decreased expression (118):
- ABCE1 (ATP binding cassette subfamily E member 1)
- THNSL2 (threonine synthase like 2)
- TMEM82 (transmembrane protein 82)
- C11orf98 (chromosome 11 open reading frame 98)
- SLC35A1 (solute carrier family 35 member A1)
- USPL1 (ubiquitin specific peptidase like 1)
- DHFR2 (dihydrofolate reductase 2)
- TMEM150B (transmembrane protein 150B)
- FBXO8 (F-box protein 8)
- SEC11C (SEC11 homolog C, signal peptidase complex subunit)
- CASR (calcium sensing receptor)
- OR14A2 (olfactory receptor family 14 subfamily A member 2)
- TTC9B (tetratricopeptide repeat domain 9B)
- EMP1 (epithelial membrane protein 1)
- SLC23A1 (solute carrier family 23 member 1)
- TDRD6 (tudor domain containing 6)
- CYS1 (cystin 1)
- FADS6 (fatty acid desaturase 6)
- RGPD1 (RANBP2 like and GRIP domain containing 1)
- TBPL2 (TATA-box binding protein like 2)
- VCX (variable charge X-linked)
- MMP19 (matrix metallopeptidase 19)
- LVRN (laeverin)
- CFAP99 (cilia and flagella associated protein 99)
- C20orf204 (chromosome 20 open reading frame 204)
- PWWP3B (PWWP domain containing 3B)
- TSPAN16 (tetraspanin 16)
- ELFN2 (extracellular leucine rich repeat and fibronectin type III domain containing 2)
- MPPED1 (metallophosphoesterase domain containing 1)
- LOC122526780 (uncharacterized LOC122526780)
- SPDYE17 (speedy/RINGO cell cycle regulator family member E17)
- NXPE1 (neurexophilin and PC-esterase domain family member 1)
- PDCD1LG2 (programmed cell death 1 ligand 2)
- AMH (anti-Mullerian hormone)
- TMIE (transmembrane inner ear)
- THUMPD1 (THUMP domain 1 NAT10 acetyltransferase adaptor)
- GIP (gastric inhibitory polypeptide)
- PLCXD3 (phosphatidylinositol specific phospholipase C X domain containing 3)
- PPFIA4 (PPFI scaffold protein A4)
- SLC25A44 (solute carrier family 25 member 44)
- UNC5B (unc-5 netrin receptor B)
- IFFO1 (intermediate filament family orphan 1)
- JUN (Jun proto-oncogene, AP-1 transcription factor subunit)
- TLR5 (toll like receptor 5)
- HSBP1L1 (heat shock factor binding protein 1 like 1)
- PICALM (phosphatidylinositol binding clathrin assembly protein)
- MPHOSPH6 (M-phase phosphoprotein 6)
- HTR3A (5-hydroxytryptamine receptor 3A)
- LIME1 (Lck interacting transmembrane adaptor 1)
- FRZB (frizzled related protein)
- TRIM58 (tripartite motif containing 58)
- DDAH1 (dimethylarginine dimethylaminohydrolase 1)
- CCDC184 (coiled-coil domain containing 184)
- LRRC55 (leucine rich repeat containing 55)
- TRNT1 (tRNA nucleotidyl transferase 1)
- KATNAL2 (katanin catalytic subunit A1 like 2)
- PPP3CA (protein phosphatase 3 catalytic subunit alpha)
- PTCD3 (pentatricopeptide repeat domain 3)
- PI4K2A (phosphatidylinositol 4-kinase type 2 alpha)
- FGF11 (fibroblast growth factor 11)
- AFAP1 (actin filament associated protein 1)
- AVIL (advillin)
- ZNF135 (zinc finger protein 135)
- MAP1LC3B2 (microtubule associated protein 1 light chain 3 beta 2)
- FOXO3B (forkhead box O3B)
- ETV6 (ETS variant transcription factor 6)
- SLC25A20 (solute carrier family 25 member 20)
- VWF (von Willebrand factor)
- CKMT1A (creatine kinase, mitochondrial 1A)
- CDKL5 (cyclin dependent kinase like 5)
- MAP1B (microtubule associated protein 1B)
- AKAP10 (A-kinase anchoring protein 10)
- QTRT2 (queuine tRNA-ribosyltransferase accessory subunit 2)
- ACTR2 (actin related protein 2)
- RAP1B (RAP1B, member of RAS oncogene family)
- TMEM209 (transmembrane protein 209)
- SORBS2 (sorbin and SH3 domain containing 2)
- ANKRA2 (ankyrin repeat family A member 2)
- TMEM208 (transmembrane protein 208)
- HNRNPK (heterogeneous nuclear ribonucleoprotein K)
- CPOX (coproporphyrinogen oxidase)
- ZFP1 (ZFP1 zinc finger protein)
- PARPBP (PARP1 binding protein)
- KCTD21 (potassium channel tetramerization domain containing 21)
- TMEM229B (transmembrane protein 229B)
- SLC26A8 (solute carrier family 26 member 8)
- YWHAB (tyrosine 3-monooxygenase/tryptophan 5-monooxygenase activation protein beta)
- PARK7 (Parkinsonism associated deglycase)
- CRYBG2 (crystallin beta-gamma domain containing 2)
- YTHDC2 (YTH N6-methyladenosine RNA binding protein C2)
- EXOSC5 (exosome component 5)
- OPLAH (5-oxoprolinase, ATP-hydrolysing)
- TCP11L2 (t-complex 11 like 2)
- PLCL1 (phospholipase C like 1 (inactive))
- SSUH2 (ssu-2 homolog)
- ODAD4 (outer dynein arm docking complex subunit 4)
- MAOB (monoamine oxidase B)
- CRYAB (crystallin alpha B)
- SP140 (SP140 nuclear body protein)
- TTC31 (tetratricopeptide repeat domain 31)
- AHCTF1 (AT-hook containing transcription factor 1)
- FGF22 (fibroblast growth factor 22)
- COLEC11 (collectin subfamily member 11)
- FBLIM1 (filamin binding LIM protein 1)
- LTAP1 (lipid transport auxiliary protein 1)
- ZNF212 (zinc finger protein 212)
- RANBP1 (RAN binding protein 1)
- HEG1 (heart development protein with EGF like domains 1)
- RWDD1 (RWD domain containing 1)
- RAP1GDS1 (Rap1 GTPase-GDP dissociation stimulator 1)
- PTP4A2 (protein tyrosine phosphatase 4A2)
- SPRY4 (sprouty RTK signaling antagonist 4)
- NUP42 (nucleoporin 42)
- LTV1 (LTV1 ribosome biogenesis factor)
- ALG1 (ALG1 chitobiosyldiphosphodolichol beta-mannosyltransferase)
- PLXND1 (plexin D1)
- EPHA1 (EPH receptor A1)
- MYH2 (myosin heavy chain 2)
